Organism: Homo sapiens
Source: Enrichr library LINCS L1000 Chem Pert
Set type: genes differentially expressed after treatment with a drug or compound
Resource: https://clue.io/

Up-regulated or higher (34):
ABCE1, ABCF2, AFF1, AKIRIN2-AS1, ATP13A1, ATP2B2, ATP6V0A1, ATP6V0E1, COPS7B, COPS8, DKFZP434A062, DMPK, DYNLT3, ETF1, FERMT2, GUSBP11, HSPG2, IL17RC, INTS9, ITGA2, KATNA1, KCNK5, MAU2, NCR1, NR4A3,
NRTN, NSUN5, PGAM1, PPP1CA, PROM1, PWP1, RPS6KB1, TRPM3, TXNRD1

Down-regulated or lower (37):
ZSCAN12 DIPK2B ZNF93 ZNF84 DSP GOLGB1 C2 CPNE6 GDPD5 ATF1 CHD3 ATRX PUM2 ZP2 ARAP2 ZNHIT1 SZRD1 CPS1 ETS2 ZYX HNRNPH3 GYG2 PFKL SOCS2 ZRSR2
CCND1 ZZEF1 ELK4 ZSCAN16 POLR1HASP LST1 H4C4 ZNRF4 ZPBP CCHCR1 DDX19A ZNF839

Gene set: CPC004 PC3 24H-naltrexone hydrochloride-10.0
